# CRCGN016_MCF10A.TP53.M_24H:M04

Organism: Homo sapiens
Source: Harmonizome dataset Carcinogenome Chemical Perturbation Carcinogenicity Signatures
Set type: small molecule perturbation
Association: gene-small molecule perturbation associations by differential expression of gene following small molecule perturbation
Measurement: gene expression by L1000 assay

bis(chloromethyl) ether 100.3 um perturbation at 24 h in MCF10A.TP53.M (Carcinogenome)

Increased expression (9):
- HBA1 (hemoglobin subunit alpha 1)
- C2CD2 (C2 calcium dependent domain containing 2)
- COMP (cartilage oligomeric matrix protein)
- CCDC85B (coiled-coil domain containing 85B)
- HBB (hemoglobin subunit beta)
- CCNA1 (cyclin A1)
- TIAM1 (TIAM Rac1 associated GEF 1)
- TPD52L2 (TPD52 like 2)
- RBM15B (RNA binding motif protein 15B)

Decreased expression (10):
KIF14 TARBP1 ITFG1 NRIP1 KIF20A ANKRD10 ASPM SQSTM1 CORO1A GRN
